Organism: Homo sapiens
Source: Enrichr library LINCS L1000 Chem Pert
Set type: genes differentially expressed after treatment with a drug or compound
Resource: https://clue.io/

Up-regulated or higher (148):
- ABAT (4-aminobutyrate aminotransferase)
- ABI2 (abl interactor 2)
- ABR (ABR activator of RhoGEF and GTPase)
- ACTG1 (actin gamma 1)
- ADAMTS7 (ADAM metallopeptidase with thrombospondin type 1 motif 7)
- ADCY2 (adenylate cyclase 2)
- ADCYAP1 (adenylate cyclase activating polypeptide 1)
- ADH5 (alcohol dehydrogenase 5 (class III), chi polypeptide)
- ADRA2A (adrenoceptor alpha 2A)
- AGO2 (argonaute RISC catalytic component 2)
- AK2 (adenylate kinase 2)
- AKR1B1 (aldo-keto reductase family 1 member B)
- AKR1C2 (aldo-keto reductase family 1 member C2)
- AKR1C3 (aldo-keto reductase family 1 member C3)
- ANP32A (acidic nuclear phosphoprotein 32 family member A)
- ANP32E (acidic nuclear phosphoprotein 32 family member E)
- ANXA11 (annexin A11)
- AP2S1 (adaptor related protein complex 2 subunit sigma 1)
- APEH (acylaminoacyl-peptide hydrolase)
- APOE (apolipoprotein E)
- AQP1 (aquaporin 1 (Colton blood group))
- ARHGAP35 (Rho GTPase activating protein 35)
- ARHGEF3 (Rho guanine nucleotide exchange factor 3)
- ARID5B (AT-rich interaction domain 5B)
- ASCL1 (achaete-scute family bHLH transcription factor 1)
- ASPN (asporin)
- ASRGL1 (asparaginase and isoaspartyl peptidase 1)
- ATP1B1 (ATPase Na+/K+ transporting subunit beta 1)
- BCL2L14 (BCL2 like 14)
- BTF3P11 (basic transcription factor 3 pseudogene 11)
- BTNL2 (butyrophilin like 2)
- C2CD5 (C2 calcium dependent domain containing 5)
- C5 (complement C5)
- CALU (calumenin)
- CASP5 (caspase 5)
- CAV2 (caveolin 2)
- CBLL1 (Cbl proto-oncogene like 1)
- CCDC30 (coiled-coil domain containing 30)
- CCHCR1 (coiled-coil alpha-helical rod protein 1)
- CCL25 (C-C motif chemokine ligand 25)
- CCND1 (cyclin D1)
- CCR9 (C-C motif chemokine receptor 9)
- CD6 (CD6 molecule)
- CDC14A (cell division cycle 14A)
- CDH3 (cadherin 3)
- CDHR1 (cadherin related family member 1)
- CDK1 (cyclin dependent kinase 1)
- CEP72 (centrosomal protein 72)
- CEP76 (centrosomal protein 76)
- CFH (complement factor H)
- CHRNA9 (cholinergic receptor nicotinic alpha 9 subunit)
- CNTN1 (contactin 1)
- COL8A2 (collagen type VIII alpha 2 chain)
- COX16 (cytochrome c oxidase assembly factor COX16)
- CPD (carboxypeptidase D)
- CPED1 (cadherin like and PC-esterase domain containing 1)
- CTBP2 (C-terminal binding protein 2)
- CWC25 (CWC25 spliceosome associated protein)
- CYLD (CYLD lysine 63 deubiquitinase)
- DAPK1 (death associated protein kinase 1)
- DCAF10 (DDB1 and CUL4 associated factor 10)
- DDX18 (DEAD-box helicase 18)
- DDX31 (DEAD-box helicase 31)
- DNMT3L (DNA methyltransferase 3 like)
- DRD2 (dopamine receptor D2)
- DYNC2LI1 (dynein cytoplasmic 2 light intermediate chain 1)
- EDA (ectodysplasin A)
- EDEM3 (ER degradation enhancing alpha-mannosidase like protein 3)
- ENTREP3 (endosomal transmembrane epsin interactor 3)
- EPN2 (epsin 2)
- EPOR (erythropoietin receptor)
- ERLIN1 (ER lipid raft associated 1)
- EZH1 (enhancer of zeste 1 polycomb repressive complex 2 subunit)
- FAM53C (family with sequence similarity 53 member C)
- FBXL12 (F-box and leucine rich repeat protein 12)
- FBXO11 (F-box protein 11)
- FERRY3 (FERRY endosomal RAB5 effector complex subunit 3)
- FOXC2 (forkhead box C2)
- FOXM1 (forkhead box M1)
- FPGS (folylpolyglutamate synthase)
- FSCN1 (fascin actin-bundling protein 1)
- GABRA3 (gamma-aminobutyric acid type A receptor subunit alpha3)
- GAPDH (glyceraldehyde-3-phosphate dehydrogenase)
- GCFC2 (GC-rich sequence DNA-binding factor 2)
- GRID2 (glutamate ionotropic receptor delta type subunit 2)
- GRIK1 (glutamate ionotropic receptor kainate type subunit 1)
- GTF2H2B (general transcription factor IIH subunit 2B (pseudogene))
- GTSE1 (G2 and S-phase expressed 1)
- HECW1 (HECT, C2 and WW domain containing E3 ubiquitin protein ligase 1)
- HLF (HLF transcription factor, PAR bZIP family member)
- HNF4G (hepatocyte nuclear factor 4 gamma)
- HSD17B11 (hydroxysteroid 17-beta dehydrogenase 11)
- IGHM (immunoglobulin heavy constant mu)
- ITGB5 (integrin subunit beta 5)
- ITGB6 (integrin subunit beta 6)
- JPT2 (Jupiter microtubule associated homolog 2)
- KCNK5 (potassium two pore domain channel subfamily K member 5)
- KIF5C (kinesin family member 5C)
- KLHL26 (kelch like family member 26)
- LAMP2 (lysosome associated membrane protein 2)
- LAP3 (leucine aminopeptidase 3)
- LMX1B (LIM homeobox transcription factor 1 beta)
- MAIP1 (matrix AAA peptidase interacting protein 1)
- MNAT1 (MNAT1 component of CDK activating kinase)
- MPIG6B (megakaryocyte and platelet inhibitory receptor G6b)
- NABP1 (nucleic acid binding protein 1)
- NOSIP (nitric oxide synthase interacting protein)
- NOTCH1 (notch receptor 1)
- NR0B2 (nuclear receptor subfamily 0 group B member 2)
- PCDH7 (protocadherin 7)
- PCLAF (PCNA clamp associated factor)
- PHKB (phosphorylase kinase regulatory subunit beta)
- PKP3 (plakophilin 3)
- PLCE1 (phospholipase C epsilon 1)
- PLS1 (plastin 1)
- PPARG (peroxisome proliferator activated receptor gamma)
- PRKAG2 (protein kinase AMP-activated non-catalytic subunit gamma 2)
- PTK2B (protein tyrosine kinase 2 beta)
- RALBP1 (ralA binding protein 1)
- RPA2 (replication protein A2)
- SLC27A3 (solute carrier family 27 member 3)
- SMC1A (structural maintenance of chromosomes 1A)
- SNCA (synuclein alpha)
- SPATA6 (spermatogenesis associated 6)
- ST8SIA3 (ST8 alpha-N-acetyl-neuraminide alpha-2,8-sialyltransferase 3)
- SYK (spleen associated tyrosine kinase)
- SYNGR3 (synaptogyrin 3)
- TCERG1 (transcription elongation regulator 1)
- THAP11 (THAP domain containing 11)
- TMEM39B (transmembrane protein 39B)
- TRIM13 (tripartite motif containing 13)
- UBE2C (ubiquitin conjugating enzyme E2 C)
- UBQLN2 (ubiquilin 2)
- UNC93B1 (unc-93B1 regulator of TLR signaling)
- VWA7 (von Willebrand factor A domain containing 7)
- WASHC3 (WASH complex subunit 3)
- ZNF783 (zinc finger protein 783)
- ZNF787 (zinc finger protein 787)
- ZNF79 (zinc finger protein 79)
- ZNF821 (zinc finger protein 821)
- ZNF83 (zinc finger protein 83)
- ZNHIT2 (zinc finger HIT-type containing 2)
- ZNHIT3 (zinc finger HIT-type containing 3)
- ZNHIT6 (zinc finger HIT-type containing 6)
- ZNRF4 (zinc and ring finger 4)
- ZRSR2 (zinc finger CCCH-type, RNA binding motif and serine/arginine rich 2)
- ZSCAN12 (zinc finger and SCAN domain containing 12)
- ZZEF1 (zinc finger ZZ-type and EF-hand domain containing 1)

Down-regulated or lower (138):
- ABCD1 (ATP binding cassette subfamily D member 1)
- ACAD8 (acyl-CoA dehydrogenase family member 8)
- ACTB (actin beta)
- ACTR5 (actin related protein 5)
- ADAM5 (ADAM metallopeptidase domain 5 (pseudogene))
- ADAMTS2 (ADAM metallopeptidase with thrombospondin type 1 motif 2)
- ADCY1 (adenylate cyclase 1)
- ADGRB3 (adhesion G protein-coupled receptor B3)
- ADGRE3 (adhesion G protein-coupled receptor E3)
- AICDA (activation induced cytidine deaminase)
- ALAD (aminolevulinate dehydratase)
- AMD1 (adenosylmethionine decarboxylase 1)
- AMH (anti-Mullerian hormone)
- ANO10 (anoctamin 10)
- ANXA3 (annexin A3)
- AOAH (acyloxyacyl hydrolase)
- AP3S2 (adaptor related protein complex 3 subunit sigma 2)
- APAF1 (apoptotic peptidase activating factor 1)
- APLNR (apelin receptor)
- APOA1 (apolipoprotein A1)
- APOC4 (apolipoprotein C4)
- ARHGEF2 (Rho/Rac guanine nucleotide exchange factor 2)
- ARL1 (ARF like GTPase 1)
- ARMCX5 (armadillo repeat containing X-linked 5)
- ASGR2 (asialoglycoprotein receptor 2)
- ATF7IP (activating transcription factor 7 interacting protein)
- ATP5MJ (ATP synthase membrane subunit j)
- ATP6V0A1 (ATPase H+ transporting V0 subunit a1)
- ATRX (ATRX chromatin remodeler)
- BBS4 (Bardet-Biedl syndrome 4)
- BBX (BBX high mobility group box domain containing)
- BCKDHB (branched chain keto acid dehydrogenase E1 subunit beta)
- BCL7A (BAF chromatin remodeling complex subunit BCL7A)
- BNC2 (basonuclin zinc finger protein 2)
- C19orf53 (chromosome 19 open reading frame 53)
- C6orf62 (chromosome 6 open reading frame 62)
- CALR (calreticulin)
- CAPN3 (calpain 3)
- CAPNS1 (calpain small subunit 1)
- CAPRIN1 (cell cycle associated protein 1)
- CASKIN2 (CASK interacting protein 2)
- CCHCR1 (coiled-coil alpha-helical rod protein 1)
- CCNC (cyclin C)
- CCNL2 (cyclin L2)
- CDC16 (cell division cycle 16)
- CDC25A (cell division cycle 25A)
- CDC42BPA (CDC42 binding protein kinase alpha)
- CDKL5 (cyclin dependent kinase like 5)
- CES3 (carboxylesterase 3)
- CIAO3 (cytosolic iron-sulfur assembly component 3)
- CLDN11 (claudin 11)
- CLIC3 (CLIC family member 3)
- CLN3 (CLN3 lysosomal/endosomal transmembrane protein, battenin)
- CLTCL1 (clathrin heavy chain like 1)
- CNOT4 (CCR4-NOT transcription complex subunit 4)
- COL10A1 (collagen type X alpha 1 chain)
- COL11A1 (collagen type XI alpha 1 chain)
- COL16A1 (collagen type XVI alpha 1 chain)
- COL4A6 (collagen type IV alpha 6 chain)
- COL5A1 (collagen type V alpha 1 chain)
- COPE (coat protein complex I subunit epsilon)
- COX5B (cytochrome c oxidase subunit 5B)
- CRB1 (crumbs cell polarity complex component 1)
- CRISP3 (cysteine rich secretory protein 3)
- CRK (CRK proto-oncogene, adaptor protein)
- CUL3 (cullin 3)
- CYP1A1 (cytochrome P450 family 1 subfamily A member 1)
- CYP2C9 (cytochrome P450 family 2 subfamily C member 9)
- CYP4F11 (cytochrome P450 family 4 subfamily F member 11)
- DCAKD (dephospho-CoA kinase domain containing)
- DDX27 (DEAD-box helicase 27)
- DEGS1 (delta 4-desaturase, sphingolipid 1)
- DHRS9 (dehydrogenase/reductase 9)
- DRD1 (dopamine receptor D1)
- DUSP3 (dual specificity phosphatase 3)
- DYRK1B (dual specificity tyrosine phosphorylation regulated kinase 1B)
- EGFR (epidermal growth factor receptor)
- EID1 (EP300 interacting inhibitor of differentiation 1)
- ELMO1 (engulfment and cell motility 1)
- FBXW4P1 (F-box and WD repeat domain containing 4 pseudogene 1)
- FCAR (Fc alpha receptor)
- FERMT2 (FERM domain containing kindlin 2)
- FLJ11292
- FOLH1 (folate hydrolase 1)
- FUBP1 (far upstream element binding protein 1)
- FUT9 (fucosyltransferase 9)
- FXYD3 (FXYD domain containing ion transport regulator 3)
- G3BP2 (G3BP stress granule assembly factor 2)
- GABRG2 (gamma-aminobutyric acid type A receptor subunit gamma2)
- GABRR2 (gamma-aminobutyric acid type A receptor subunit rho2)
- GCAT (glycine C-acetyltransferase)
- GFI1B (growth factor independent 1B transcriptional repressor)
- GHR (growth hormone receptor)
- GNAS (GNAS complex locus)
- GPATCH3 (G-patch domain containing 3)
- GPX7 (glutathione peroxidase 7)
- GRN (granulin precursor)
- GUCY1A2 (guanylate cyclase 1 soluble subunit alpha 2)
- HAUS7 (HAUS augmin like complex subunit 7)
- HES1 (hes family bHLH transcription factor 1)
- HIF1AN (hypoxia inducible factor 1 subunit alpha inhibitor)
- IFRD1 (interferon related developmental regulator 1)
- IGF2R (insulin like growth factor 2 receptor)
- IKBKE (inhibitor of nuclear factor kappa B kinase subunit epsilon)
- IMPG1 (interphotoreceptor matrix proteoglycan 1)
- KIFBP (kinesin family binding protein)
- LBR (lamin B receptor)
- LRRC41 (leucine rich repeat containing 41)
- LSR (lipolysis stimulated lipoprotein receptor)
- MAN2B1 (mannosidase alpha class 2B member 1)
- MYO1F (myosin IF)
- NR2C2 (nuclear receptor subfamily 2 group C member 2)
- NR2E1 (nuclear receptor subfamily 2 group E member 1)
- OXCT1 (3-oxoacid CoA-transferase 1)
- PCM1 (pericentriolar material 1)
- PIGB (phosphatidylinositol glycan anchor biosynthesis class B)
- PPARD (peroxisome proliferator activated receptor delta)
- PPID (peptidylprolyl isomerase D)
- PPP2R5A (protein phosphatase 2 regulatory subunit B'alpha)
- PRR5 (proline rich 5)
- PTPRC (protein tyrosine phosphatase receptor type C)
- PUF60 (poly(U) binding splicing factor 60)
- RAB27A (RAB27A, member RAS oncogene family)
- RADX (RPA1 related single stranded DNA binding protein, X-linked)
- RETREG2 (reticulophagy regulator family member 2)
- RNH1 (ribonuclease/angiogenin inhibitor 1)
- SACK1E (scaffolding CK1 anchoring protein E)
- SATB1 (SATB homeobox 1)
- SLC37A4 (solute carrier family 37 member 4)
- SNHG20 (small nucleolar RNA host gene 20)
- ST6GALNAC2 (ST6 N-acetylgalactosaminide alpha-2,6-sialyltransferase 2)
- STAT5B (signal transducer and activator of transcription 5B)
- SYNRG (synergin gamma)
- TGFBR2 (transforming growth factor beta receptor 2)
- TIMM17B (translocase of inner mitochondrial membrane 17B)
- TSR3 (TSR3 ribosome maturation factor)
- WASF3 (WASP family member 3)
- ZC2HC1C (zinc finger C2HC-type containing 1C)

Set: CPC007 A375 24H-ncgc00185684-02-10.0
